Organism: Homo sapiens
Source: Enrichr library LINCS L1000 Chem Pert
Set type: genes differentially expressed after treatment with a drug or compound
Resource: https://clue.io/

Up-regulated or higher (6):
CEP164, CDC40, CCDC81, PPP1R17, PMS2P5, DRAM1

Down-regulated or lower (6):
HLTF, ADRB3, HLF, CTDP1, MYDGF, FGA

Set: CPC015 MCF7 6H-thiocolchicoside-10.0
